# AF-73-ON54_0.1uM

Organism: Homo sapiens
Source: Harmonizome dataset NIBR DRUG-seq U2OS MoA Box Gene Expression Profiles
Set type: drug perturbation
Association: gene-drug perturbation associations by differential expression of gene following drug perturbation
Measurement: gene expression by RNA-seq

Dose=0.1uM, Benazepril, Angiotensin-I Converting Enzyme (ACE) Inhibitors targeting ACE (Novartis, 5362124)

Increased expression (39):
- RPLP2 (ribosomal protein lateral stalk subunit P2)
- GAPDH (glyceraldehyde-3-phosphate dehydrogenase)
- APRT (adenine phosphoribosyltransferase)
- KRT81 (keratin 81)
- FAU (FAU ubiquitin like and ribosomal protein S30 fusion)
- NDUFA11 (NADH:ubiquinone oxidoreductase subunit A11)
- RPL18A (ribosomal protein L18a)
- C19orf33 (chromosome 19 open reading frame 33)
- COX5B (cytochrome c oxidase subunit 5B)
- LGALS1 (galectin 1)
- PSMB3 (proteasome 20S subunit beta 3)
- UQCC3 (ubiquinol-cytochrome c reductase complex assembly factor 3)
- CRYAB (crystallin alpha B)
- RPL38 (ribosomal protein L38)
- SSR4 (signal sequence receptor subunit 4)
- RPS27 (ribosomal protein S27)
- UQCR11 (ubiquinol-cytochrome c reductase, complex III subunit XI)
- RPS15 (ribosomal protein S15)
- RPL37A (ribosomal protein L37a)
- BLVRB (biliverdin reductase B)
- COX7C (cytochrome c oxidase subunit 7C)
- KRT18 (keratin 18)
- ROMO1 (reactive oxygen species modulator 1)
- PSMB6 (proteasome 20S subunit beta 6)
- BOLA2B (bolA family member 2B)
- ATOX1 (antioxidant 1 copper chaperone)
- NHP2 (NHP2 ribonucleoprotein)
- SNRPD2 (small nuclear ribonucleoprotein D2 polypeptide)
- TAGLN (transgelin)
- NME1 (NME/NM23 nucleoside diphosphate kinase 1)
- RPS5 (ribosomal protein S5)
- BOP1 (BOP1 ribosomal biogenesis factor)
- MLF2 (myeloid leukemia factor 2)
- RPS29 (ribosomal protein S29)
- TERT (telomerase reverse transcriptase)
- COX6A1 (cytochrome c oxidase subunit 6A1)
- NT5C (5', 3'-nucleotidase, cytosolic)
- VCX (variable charge X-linked)
- HDGF (heparin binding growth factor)

Decreased expression (12):
DHRS2, MAPRE1, PKM, MCM3AP, HNRNPAB, ID1, TNIP2, RPN1, SCAP, ASTN2, HNRNPD, ZNF580

Link: https://pubchem.ncbi.nlm.nih.gov/compound/5362124
